Gene list: CRCGN015_MCF10A.TP53.M_24H:N01
Species: Homo sapiens
Database: Harmonizome dataset Carcinogenome Chemical Perturbation Carcinogenicity Signatures
Description: propyleneimine 104.79 um perturbation at 24 h in MCF10A.TP53.M (Carcinogenome)
Set type: small molecule perturbation
Association: gene-small molecule perturbation associations by differential expression of gene following small molecule perturbation
Measurement: gene expression by L1000 assay

Increased expression (16):
- KCTD5 (potassium channel tetramerization domain containing 5)
- CCDC92 (coiled-coil domain containing 92)
- BDH1 (3-hydroxybutyrate dehydrogenase 1)
- GATA3 (GATA binding protein 3)
- SPAG4 (sperm associated antigen 4)
- TSEN2 (tRNA splicing endonuclease subunit 2)
- PRR7 (proline rich 7, synaptic)
- MCUR1 (mitochondrial calcium uniporter regulator 1)
- GPER1 (G protein-coupled estrogen receptor 1)
- PSMD10 (proteasome 26S subunit, non-ATPase 10)
- SYNGAP1 (synaptic Ras GTPase activating protein 1)
- ST6GALNAC2 (ST6 N-acetylgalactosaminide alpha-2,6-sialyltransferase 2)
- AKT1 (AKT serine/threonine kinase 1)
- CNRIP1 (cannabinoid receptor interacting protein 1)
- CNPY3 (canopy FGF signaling regulator 3)
- CEBPD (CCAAT enhancer binding protein delta)

Decreased expression (10):
- RNF167 (ring finger protein 167)
- DYNLT3 (dynein light chain Tctex-type 3)
- TRAPPC3 (trafficking protein particle complex subunit 3)
- CCNB1 (cyclin B1)
- BPHL (biphenyl hydrolase like)
- TXNDC9 (thioredoxin domain containing 9)
- TUBB6 (tubulin beta 6 class V)
- DERL2 (derlin 2)
- CLPX (caseinolytic mitochondrial matrix peptidase chaperone subunit X)
- NUP88 (nucleoporin 88)
